Set: CPC006 HCC15 6H-triacsin-c-10.0
Species: Homo sapiens
Database: Enrichr library LINCS L1000 Chem Pert
Set type: genes differentially expressed after treatment with a drug or compound
Resource: https://clue.io/

Up-regulated or higher (114):
TXNRD1, RAD50, NPEPL1, NCR3, REEP4, UBR7, IRF5, NPHP4, CCDC91, NUDT21, RPS6KB1, ABI2, PRKX, CEBPZ, CXCR4, PCBD1, CLIP1, ABCC6, ANXA2P2, TGM1, MARS1, KBTBD2, PAH, IFT122, PREP,
CCND2, KCND3, HUNK, ATN1, PRR14, ACD, CEP135, IFI44L, YME1L1, PRAF2, IL27RA, DAPK1, TAPBPL, BRD3OS, KAZN, COPS7B, GJB3, ZNF83, RPA1, GHR, ANK1, WSB2, DBI, CDH3, ADAM17,
PLSCR2, PPP1R14B, NRIP3, ATXN10, MAP2K2, NR0B1, PKLR, DNM1L, PRPSAP2, NUP85, ZNF10, PTPRC, GARRE1, NR0B2, MAPK1IP1L, TAF1A, PARD3, TBC1D1, WNT7A, DKFZP434A062, RREB1, TM4SF1, APOE, ANXA2P1, NQO2,
VEGFA, ITGA4, CYP1A2, FGFR4, DNMT1, NBR1, ATP2C1, PPP2R5B, IFNA14, CA3, ATP1B1, LSM14A, AARS1, SOX11, MLEC, MSX1, XK, MEIS3P1, KNG1, APOBEC3A, EI24, EPM2A, LAMC3, WASHC3, ANGEL2,
HUS1, MTMR7, BAIAP3, RELB, SFRP1, NPR2, DTX2, ZNF365, PRX, LOC100507009, TDRD3, MAP2K3, PGAM1, JAG2

Down-regulated or lower (69):
- ABCC6 (ATP binding cassette subfamily C member 6)
- ABCD3 (ATP binding cassette subfamily D member 3)
- ABHD2 (abhydrolase domain containing 2, acylglycerol lipase)
- ACTL7A (actin like 7A)
- ADCK2 (aarF domain containing kinase 2)
- ADCY2 (adenylate cyclase 2)
- ADGRB1 (adhesion G protein-coupled receptor B1)
- AKAP13 (A-kinase anchoring protein 13)
- AKR1B1 (aldo-keto reductase family 1 member B)
- AMBN (ameloblastin)
- AMPD2 (adenosine monophosphate deaminase 2)
- ARHGAP19 (Rho GTPase activating protein 19)
- ARHGAP25 (Rho GTPase activating protein 25)
- ARID1A (AT-rich interaction domain 1A)
- ARL2BP (ARF like GTPase 2 binding protein)
- ATF7IP (activating transcription factor 7 interacting protein)
- ATP6V0E1 (ATPase H+ transporting V0 subunit e1)
- ATXN7L1 (ataxin 7 like 1)
- B3GALT1 (beta-1,3-galactosyltransferase 1)
- BAHD1 (bromo adjacent homology domain containing 1)
- BLNK (B cell linker)
- BLOC1S1 (biogenesis of lysosomal organelles complex 1 subunit 1)
- BTF3P11 (basic transcription factor 3 pseudogene 11)
- CACTIN (cactin, spliceosome C complex subunit)
- CALCB (calcitonin related polypeptide beta)
- CAPN6 (calpain 6)
- CASP10 (caspase 10)
- CBL (Cbl proto-oncogene)
- CCDC22 (CCC complex scaffolding subunit CCDC22)
- CCDC92 (coiled-coil domain containing 92)
- CD164 (CD164 molecule)
- CEACAM5 (CEA cell adhesion molecule 5)
- CENPM (centromere protein M)
- CENPN (centromere protein N)
- CENPS (centromere protein S)
- CIB2 (calcium and integrin binding family member 2)
- CNOT4 (CCR4-NOT transcription complex subunit 4)
- CNTNAP1 (contactin associated protein 1)
- CPS1-IT1 (CPS1 intronic transcript 1)
- CRY2 (cryptochrome circadian regulator 2)
- DCTN5 (dynactin subunit 5)
- DHRS2 (dehydrogenase/reductase 2)
- DNAJC4 (DnaJ heat shock protein family (Hsp40) member C4)
- DOCK6 (dedicator of cytokinesis 6)
- DPYD (dihydropyrimidine dehydrogenase)
- EGLN3 (egl-9 family hypoxia inducible factor 3)
- ERBB2 (erb-b2 receptor tyrosine kinase 2)
- GHITM (growth hormone inducible transmembrane protein)
- GNG11 (G protein subunit gamma 11)
- GPAA1 (glycosylphosphatidylinositol anchor attachment 1)
- GPR135 (G protein-coupled receptor 135)
- H1-1 (H1.1 linker histone, cluster member)
- HCG4B (HLA complex group 4B)
- HEATR1 (HEAT repeat containing 1)
- HESX1 (HESX homeobox 1)
- IDH2 (isocitrate dehydrogenase (NADP(+)) 2)
- IFNA2 (interferon alpha 2)
- MYLK (myosin light chain kinase)
- PHGDH (phosphoglycerate dehydrogenase)
- PRDX6 (peroxiredoxin 6)
- PUM2 (pumilio RNA binding family member 2)
- RASGRF1 (Ras protein specific guanine nucleotide releasing factor 1)
- SGF29 (SAGA complex associated factor 29)
- SLC25A16 (solute carrier family 25 member 16)
- ST7 (suppression of tumorigenicity 7)
- TFDP1 (transcription factor Dp-1)
- WDR26 (WD repeat domain 26)
- ZNF783 (zinc finger protein 783)
- ZNHIT2 (zinc finger HIT-type containing 2)
